Gene set: Up-regulated Soluble Proteins In Cerebral Cortex Of 12 Wk R6/2 Mice PXD004973
Species: Mus musculus
Database: Enrichr library HDSigDB Mouse 2021
Set type: gene signatures collected for Huntington's disease research
Resource: https://www.hdinhd.org/

Genes (512):
Abcb7, Abcf3, Abcg4, Abt1, Acsl1, Adam22, Adarb2, Adat1, Adcyap1r1, Adsl, Aebp2, Afg2a, Agtrap, Aida, Aig1, Akr1b7, Aldh18a1, Aldh5a1, Alg1, Amfr, Ammecr1, Anapc1, Ank2, Ank3, Ankrd34b,
Anln, Apex1, Arhgap35, Arhgap44, Arl6, Armcx1, Asb3, Asf1b, Asl, Ate1, Atg3, Atic, Atp6ap2, B3galt4, B3galt5, B4galt4, B4galt5, B4galt6, B9d1, Baiap3, Bloc1s6, Bub1b, Cables2, Cadm1, Caly,
Castor1, Cby1, Ccnl2, Cct4, Cd164, Cd200, Cd302, Cdadc1, Cdc20, Cdc37l1, Cdc45, Cdc7, Cdh22, Cdk20, Celf2, Celf3, Cenph, Cep112, Cep192, Cep89, Cfap45, Cfap97d1, Chek2, Chic2, Chl1,
Chrac1, Chst1, Clcn2, Clec4e, Clec7a, Clstn3, Cmtm7, Cnnm1, Cnnm3, Col15a1, Commd6, Commd9, Comp, Coro1b, Coro1c, Crat, Ctdsp1, Ctnnbl1, Cx3cr1, Cxadr, Cyb5r1, Cycs, Dazap2, Dbn1, Dcaf1,
Dcaf17, Dctn5, Dctpp1, Dcun1d5, Dcx, Ddi2, Ddx23, Deaf1, Det1, Dgat1, Dgke, Dhfr, Dio2, Dlat, Dld, Dmtf1, Dmxl1, Dnaaf1, Dnaaf3, Dnajb7, Dop1a, Dpf1, Dram1, Dst, Dtwd1,
Dtx3, Ebag9, Ecel1, Eci3, Efemp2, Efhd1, Elac2, Elf2, Elovl2, Elovl7, Epb41l3, Epm2a, Ercc4, Eri3, Exo5, Fars2, Fbp1, Fbp2, Fbxl4, Fbxl6, Fbxw4, Fhl1, Fkbp10, Fkbp5, Fmo1,
Foxp4, Frmd6, Frrs1, Frs2, Fsip1, Gabra5, Gabrb1, Gabrg1, Gapvd1, Garem1, Gdpd2, Gemin6, Gfod2, Ggact, Git2, Gk2, Glg1, Glt1d1, Glyctk, Golph3, Gon4l, Gpr155, Gria4, Grm5, Gusb,
H2bc12, H2bc14, H2bc15, H2bc21, H2bc6, Hadh, Heph, Hic2, Hif1an, Hipk3, Hmgn3, Hnrnpc, Hnrnph3, Hnrnpll, Hrg, Hsd17b12, Hspa12a, Hspe1-rs1, Ift43, Ing1, Inip, Inpp4a, Insr, Islr, Itih4,
Itsn1, Katnal2, Kazn, Kcnd1, Kcnip3, Kif9, Klf13, Klhdc2, Klhdc7a, Klhl35, Knop1, Krt81, Krt83, L2hgdh, Lamtor2, Lat2, Ldb3, Lgalsl2, Loxl3, Lrp4, Lrrc40, Lrrc46, Ly6g6e, Lynx1, Macf1,
Mad2l1bp, Mafg, Mageh1, Map1a, Map2k6, Map3k1, Map3k20, Map7d2, Mapk8ip2, Mapk8ip3, Mapkapk2, Marchf7, Mcemp1, Mdp1, Mecr, Metap1, Mfsd2a, Mgme1, Mif, Mindy3, Mink1, Mkrn1, Mlf1, Mmachc, Mmp16,
Mmp24, Mms19, Morf4l2, Mplkipl1, Mri1, Mrpl21, Ms4a7, Msrb1, Msrb3, mt-Atp8, mt-Nd1, mt-Nd5, Myo1d, Myom1, Naxe, Ncf2, Ndufs7, Necab3, Nek4, Nelfcd, Nfkbia, Ngb, Nipa2, Nipal1, Noa1,
Noc2l, Noct, Nosip, Npc1, Nr4a3, Nrbp1, Nrf1, Nrn1, Nsfl1c, Nucb2, Nudt16, Nudt18, Nudt21, Nudt22, Nup50, Nxt1, Obscn, Odf2, Olig1, Olr1, Orc1, Osbpl10, Osbpl3, Ostc, Otof,
Otud1, Otud7a, Ovca2, Oxr1, P2ry6, Padi4, Pak2, Palld, Pard6a, Pard6g, Parl, Parp1, Pcbd2, Pcbp2, Pcm1, Pcyt1b, Pdcd11, Pdcd6ip, Pdcd7, Pef1, Pelp1, Pgap1, Pgrmc1, Pgrmc2, Phf5a,
Phka1, Phka2, Pign, Pinx1, Plec, Plekha3, Plekha7, Plpp2, Plxna1, Pmepa1, Pold4, Poldip3, Pole, Polg2, Polr3a, Pop7, Ppfia1, Ppp2r3c, Ppp2r5c, Prdx3, Prkn, Prmt1, Prmt2, Prmt3, Prpf3,
Prpf31, Prr15, Prrc2c, Psma1, Psmg1, Psmg2, Ptbp1, Ptprf, Pxk, Qtrt1, Rab27a, Rabepk, Rad1, Rad18, Rad9a, Ralgps2, Ramp1, Rap1gds1, Rarres2, Rbmxl2, Rdh13, Reck, Rgs1, Rhebl1, Rhoj,
Riox2, Rlim, Rnase4, Rnf220, Rnft1, Rnpep, Ror2, Rp2, Rpa1, Rpain, Rrp8, Rsu1, Ruvbl1, Rwdd2a, S100a14, S1pr3, Sack1d, Samd8, Sccpdh, Scel, Scg2, Scyl1, Scyl2, Sdr39u1, Sec31a,
Selenbp1, Sema4g, Sephs1, Sephs2, Serac1, Setbp1, Sez6l, Sf1, Sgms2, Sh3bgrl, Sh3bp1, Sh3bp5, Shisa5, Sik3, Skp2, Slc22a4, Slc22a5, Slc2a5, Slc30a3, Slc38a1, Slc40a1, Slurp2, Smad9, Smarcb1, Smchd1,
Smpx, Smyd3, Snph, Socs6, Son, Spag6l, Spatc1l, Sppl3, Srd5a3, Srebf1, Srp19, Srprb, Srsf10, Ssna1, St3gal2, St6galnac4, Stag1, Stk32b, Stk4, Sugt1, Susd5, Synj2, Syt10, Syt11, Syt6,
Syt9, Tacc3, Taf2, Tbc1d25, Tcf12, Tecpr2, Tekt1, Tgm2, Thbs4, Tlr2, Tlr6, Tmem176a, Tmem179b, Tmem50a, Tmx1, Tnni1, Tob2, Tom1l2, Tpp1, Trappc5, Trh, Tril, Tsc1, Tsc22d3, Ttc32,
Tulp1, Tulp3, Twsg1, Txndc17, Uba2, Ube2j1, Ube2l6, Ublcp1, Ubqln4, Uchl5, Ufm1, Ufsp2, Umps, Unc13b, Usp14, Usp19, Vac14, Vash1, Vnn1, Vps35, Vta1, Wdr41, Wdr53, Wdr91, Wrap73,
Wtap, Wwp2, Wwtr1, Xpnpep1, Xpot, Zbtb22, Zbtb32, Zbtb43, Zcchc12, Zcrb1, Zswim8, Zwint
